Gene set: PRKDC knockdown 96h HT29
Species: Homo sapiens
Database: Enrichr library L1000 Kinase and GPCR Perturbations
Set type: genes differentially expressed after knockdown, knockout, mutation or overexpression of the named gene
Resource: https://clue.io/

Up-regulated or higher (300):
ABCB9, ABCC5, ABCC9, ACAD10, ACBD4, ACOT11, ADAMTS13, ADAMTS7, ADAR, ADGRF1, AGO4, AGRN, ANAPC13, ANO10, APOBEC3F, APOL2, APOOL, APP, ARHGAP1, ARMCX4, ASIC3, ASIC4, ATF7IP2, AVPR2, B4GALT7,
B9D1, B9D2, BBS9, BMP3, BORCS6, C13ORF41, C6orf47, CACNA1B, CACNA1C, CACNA1I, CANT1, CARD14, CASP9, CAT, CBLB, CCHCR1, CEMP1, CFAP410, CHPF, CHRNA2, CIB2, CLDN14, CLTC, CMTR1, COPB2,
CORT, CRYBB2, CRYGB, CSNK1G1, CTAGE1, CTAGE11P, CUL9, CYLC1, DCAF8, DCTN1, DCUN1D2, DDX25, DDX60, DECR1, DERA, DGCR6L, DHRS7, DHX32, DHX58, DKFZP434C153, DNAH7, DNAJC4, DPY19L1P1, DYNC2I1, DYRK1A,
DYRK1B, ECH1, EIF2AK2, ELAC1, EMX1, EPM2A, ERBB2, ERC2-IT1, ESRRA, ETV7, F2RL2, FAM114A2, FAM149B1, FAM3A, FETUB, FGFR2, FKBP14, FKBPL, FLJ20712, FMO6P, FOXO4, FUT5, FUZ, GABARAPL3, GFM1,
GIGYF2, GLP1R, GNAO1, GNAT1, GOLGA5, GRB10, GRIK5, H2BC13, HDAC6, HNF1A, HNF1B, HR, HRH2, HRH3, HTR7, HUNK, IFIH1, IFIT3, IFT38, IGSF9B, IL22, IL5RA, INTS3, IQCK, IQSEC2,
JAK3, KCNA10, KCNA4, KCNJ13, KIAA0087, KLF17P1, KLK15, KRT3, KRT37, KRT8, KRTAP5-9, LAD1, LAP3, LARGE1, LGI2, LIMS2, LMAN2, LOC257152, LRP2BP, LRRC23, LRRC3, LUZP4, LYRM9, MAGEB3, MAGEB4,
MAGEL2, MAPK11, MAPK8IP3, MARCHF2, MBD1, MC2R, MCTS1, MGAT3, MINAR1, MKRN3, MPC2, MSI1, MST1, MST1L, MYH14, MYH15, MYO3A, NAGLU, NEK11, NEURL1, NFATC4, NLGN3, NPEPL1, NSUN7, NTSR1,
NYX, OAS2, OPRL1, OR10H1, OR2H1, OR7A17, OR7C1, OR7E19P, OXCT2, P2RX3, PARP11, PBRM1, PCDH1, PCYT1B, PDHX, PDX1, PIN1P1, PKDREJ, PLAAT2, PLCH1, PLD2, PLSCR1, PLSCR2, PPCS, PPFIBP2,
PPP2R5B, PRAMEF12, PRDM9, PRO2012, PROZ, PSD, PSG1, PSG7, PSMD4, PSORS1C1, PSPN, PTPN21, PVT1, RAB40A, RAD51B, RAP1GAP, RARB, RECQL5, REM1, RER1, RFX3, RGR, RND2, RNF5, ROM1,
SAMD14, SAMD9, SERPINA3, SESN1, SGCD, SHFL, SHISAL1, SIRT2, SIRT5, SLC12A4, SLC16A8, SLC19A4P, SLC24A1, SLC25A14, SLC25A4, SLC26A1, SLC2A4, SLC9A3, SNTG2, SOX30, SPAG11A, SPAG8, SPINT3, SPP1, SQOR,
STAP2, SUPT7L, TAC3, TACR2, TBX10, TEX41, THAP3, THRA, TLE6, TLL2, TMED10, TMPRSS5, TNFAIP1, TNK2, TNRC6B, TP53AIP1, TRIM10, TRIM15, TRIM48, TRMO, TTLL5, TUBG2, TUT1, UBR2, UBXN1,
UCN, ULK4, VAX2, VGLL4, VIPAS39, VPS41, VRTN, WDR25, WDTC1, WHR1, WRNIP1, ZC2HC1C, ZC4H2, ZCWPW1, ZFPL1, ZKSCAN5, ZNF197, ZNF221, ZNF419, ZNF444, ZNF446, ZNF606, ZNF688, ZNF75D, ZSWIM8

Down-regulated or lower (300):
BYSL, CDC14A, NOP2, RPL5, EIF3J, NUP205, ZNF142, TEF, GTSE1, CAMSAP1, RFXAP, UBC, ACKR5, SNORA21, CDC20, POLRMT, ZSWIM1, NCBP1, SUMO4, ADAM18, RBM19, KIAA0408, CNOT9, EPHA5, GJA9,
HNRNPDL, TMSB10, NOS1, RPS6, FAM86C1P, SBNO1, HLA-DRB4, USP53, MTMR8, UMPS, TNFRSF21, KCNC4, PPY2P, TRAF3, ILF3, GNL3LP1, TRAP1, CIITA, ANAPC1, RRP8, TRPC3, DMP1, MTRF1L, H2AX, EMC1,
RPLP1, TNNI3K, DDR1-DT, ENTR1, GINS3, MTNR1B, NUFIP1, PARP1, MYC, EEF1G, TSR1, RUVBL1, DNM1L, ABCF2, ELP6, SCLY, PRKAA2, OPRM1, PCDHB1, COQ8B, NPY2R, PLEKHH3, KNOP1, CAPN11, UBIAD1,
HSD17B10, HGH1, MTNAP1, LYZL6, SPDEF, MAP7D3, RPS24, MRPS2, AAK1, RPS13, CASR, STMN3, FGD2, LRRC8B, SSTR1, NEUROD4, L2HGDH, NRF1, NACA2, TYRO3, CHAF1A, HSPA8, RPLP0, RHEB, TAS2R7,
RBMY2FP, CRYBA1, SLC25A10, CSNK1G2, KIF20B, PUF60, AOC2, CLN6, RPS2, CLN8, SH3TC2, NDC1, AMBN, XRCC6, BRSK2, GPR31, RPL21, DOCK5, RBM26, RPL10, CEACAM21, RACK1, UTP25, MRPL20, ADI1,
EEF1A1, MYCNOS, NLE1, ST8SIA2, STRN3, TEP1, NUP160, PLA2G2E, ERCC4, PSIP1, RAB35, DRD3, AKIRIN2-AS1, SNX29P2, DCC, SENP3, LPAL2, ARR3, TAF6L, ABI2, CRHR2, DHODH, POLE, PTPN12, GVINP1,
PIMREG, ELK4, GPN2, RIF1, USH2A, LOC100134713, AKAP5, PYCR3, ELAVL2, DLGAP2, SNTB2, PRO2964, HSPA1A, SH2D3C, MCM5, HS2ST1, NUP188, ZCCHC4, TUBD1, GP6, CTNNAL1, LPAR2, GNB1L, ACAT2, INTS15,
SRSF7, TRPC5, ZW10, FANCA, S100A5, MCM3AP-AS1, KCNB2, AFG2B, WDR18, CACNA2D1, RPL7A, TBL1Y, GAPDH, DFFB, DCTD, TRAV8-3, TEX28, FAM120C, IER3, NCLN, PUS1, UTP18, SUZ12P1, MAGOH2P, ELL,
SNX29, IFNA6, YY2, MEPE, RPS3A, RPS10, CDC25A, LOC389906, OR52A1, BUB1, ZNF771, TRIO, RNF216, IL27RA, HNRNPH1, GPATCH4, LRRC14, FOSL1, SUZ12, GPR50, EZH2, IRS4, NUP85, MCM4, ZIC4,
PREX2, FSTL4, SUV39H2, ZNF696, URB2, GART, NUP88, DLGAP1, OR2J3, EXOSC2, SDHB, PDE12, RBM28, ZNF471, RPSA, ABHD6, ATP6V0A2, RRP7A, YIPF4, SBF1, PRRX2, MCFD2, LENEP, FOXL1, CHEK1,
RAB7A, H3-4, RPS12, CSRP1, PIAS4, TMEM109, TCERG1, RPL23A, SLC66A3, RPL19, RPS18, CNGB3, POP1, PYGO1, TOE1, COA1, LOC730227, AMELY, PGP, PRPF38B, DUSP14, GRM8, RPS14, PPIA, YARS2,
GTF2E2, FEV, POU4F3, NOL10, PCDHGA1, GEMIN4, OAZ1, PARD6B, CDK13, TIPARP, BOP1, ERCC6L, WDR74, TIMELESS, GABRG2, TIMM50, CHRNB3, BAG4, DDX28, STAB2, SCNN1G, ATXN7L1, OPRK1, NSD3, TUBA1C
